Organism: Mus musculus
Source: Enrichr library HDSigDB Mouse 2021
Set type: gene signatures collected for Huntington's disease research
Resource: https://www.hdinhd.org/

Genes (582):
Abi1 Abi2 Ablim2 Acap2 Acat2 Ace Acly Actn1 Actn2 Actr3 Actr3b Acvr1 Acvr1c Acy1 Acyp1 Adcy5 Adcy9 Adgrb1 Adgrb3 Adgrl3 Adora2a Agap2 Agap3 Agfg2 Agpat1
Ajap1 Ajm1 Akap8l Akap9 Akt2 Alcam Aldh4a1 Ampd2 Ank3 Ankrd63 Anks1b Ano3 Ap1ar Apoe Arc Arg2 Arglu1 Arhgap20 Arhgap32 Arhgap33 Arhgap39 Arhgef2 Arpc1a Arpc4 Arpp19
Arpp21 Asic1 Atg13 Atl2 Atp2a2 Atp2b1 Atp2b2 Atp9b Atxn1 Bag4 Bag5 Baiap2 Bbs2 Bccip Bcl11b Bcr Blvrb Bola1 Braf Bsg Bsn C1qb C2cd2l Cabp1 Cacna1e
Cacna2d3 Cacnb1 Cacnb2 Cacng4 Calcoco1 Camk1g Camk2b Camk2n1 Camk4 Camkk1 Camkk2 Camkv Cap1 Cap2 Capza2 Carmil2 Cbr3 Cbr4 Ccdc85c Ccdc97 Ccm2 Cdc34 Cdh10 Cdh4 Cdh9
Cdk17 Cdk19 Cdkl5 Celf2 Celsr2 Cgnl1 Chat Chn1 Chrm4 Cit Ckb Clu Cnksr2 Cnr1 Cnst Cntnap3 Coch Coro2b Coro7 Cox5a Cpne5 Cracdl Crocc Cry2 Cryab
Crybg3 Csmd1 Csnk2a1 Cttnbp2 Cutc Cx3cl1 Cyld Cyp2s1 Cyp46a1 Czib Dab2ip Dars2 Dclk1 Dctpp1 Ddc Ddi2 Ddn Ddx17 Deptor Dgkb Dgkh Dgki Dgkz Dglucy Dguok
Diras2 Dlg2 Dlg4 Dlgap2 Dlgap3 Dmtn Dnajb1 Dnajc10 Dnajc7 Dnajc8 Dnajc9 Dnpep Dnttip1 Doc2a Dock3 Dock4 Dpy19l3 Drd2 Dtymk Dusp12 Dusp19 Dusp22 Ebag9 Eepd1 Eif3k
Elmod1 Entpd6 Ephx1 Erbin Erc2 Erf Erlin1 Fam163b Fam98c Farp2 Fbxl15 Fbxl16 Fcho1 Fdft1 Fdps Fkbp5 Flrt3 Fn3k Foxg1 Foxp1 Frmpd4 Frrs1l Fscn1 Garem1 Gas2l1
Gas7 Gch1 Gfra1 Git1 Gldc Gls Gnal Gnb5 Gnl1 Gpc1 Gpcpd1 Gprin3 Gria3 Grid1 Grik2 Grik5 Grin2a Gripap1 Grm1 Grm2 Grm4 Grm5 Gsg1l Gsr Gtpbp1
Guf1 Hecw2 Hexim1 Hivep2 Hmbs Hmg20a Hmgcs1 Hnrnpab Homer1 Hpca Hsd17b10 Hspa12b Htra1 Htt Hyou1 Icmt Il1rapl1 Ilrun Impdh1 Inf2 Inpp4a Inpp5j Ints13 Ipo13 Irf2bpl
Itgb1bp1 Itpa Itpka Itpr1 Ivns1abp Jag1 Josd1 Jph3 Jph4 Jund Kank3 Kbtbd7 Kcnab1 Kcnb1 Kcnd2 Kcnh1 Kcnj2 Kcnj4 Kcnq5 Kcnt1 Kctd1 Kctd16 Kif17 Kit Klf16
Klhl2 Krit1 Kyat3 L3hypdh Lactb Lancl1 Lingo3 Lmo7 Lmtk2 Lmtk3 Lpcat4 Lrfn5 Lrrc10b Lrrc4c Lrrc7 Lrrk2 Lrrtm4 Lrtm2 Lzts1 Lzts3 Map2k1 Map3k10 Map3k7 Map6d1 Mapk1
Mark1 Mark2 Mast3 Mat2a Mbd2 Mcam Me2 Me3 Mink1 Mlf2 Mmp17 Mpped2 Mta2 Mto1 Myo16 Myo18a Myo5a Myt1l Nab2 Nat14 Nav1 Naxd Ncdn Ncor1 Ndufaf3
Ndufaf6 Ndufb4 Nebl Necab1 Necab2 Nectin3 Neto1 Neto2 Neu2 Nexn Nfat5 Nfyc Ngef Nhsl2 Nit2 Nlgn1 Nlrx1 Nmnat3 Nop56 Nphp4 Npl Nptn Nptxr Nrg2 Nrn1
Nrxn1 Nrxn2 Nt5e Ntng2 Ntrk3 Nucb2 Nucks1 Nudt15 Numb Ocln Ogt Olfm1 Olfm2 Opa1 Osbp2 Osbpl8 Otud7a P4ha1 Pacsin1 Pak6 Pars2 Pcdh1 Pcdhgc5 Pdcd6 Pde10a
Pde1b Pde1c Pde2a Pde4a Pde7b Pdia6 Pdp1 Pdpk1 Pdxk Pdzd2 Penk Pfkp Pgam2 Phactr1 Phf14 Phyhip Pin1rt1 Pitpnm2 Pitpnm3 Pla2g7 Plcb1 Pld3 Plec Plekha5 Plekha6
Plxnd1 Por Ppfia3 Ppp1ca Ppp1r10 Ppp1r12c Ppp1r16b Ppp1r1a Ppp1r1b Ppp1r9a Ppp1r9b Ppp2ca Ppp2r1a Ppp2r2a Ppp2r2c Ppp2r2d Ppp3ca Ppp3r1 Ppp4c Ppp4r3b Ppp4r4 Pptc7 Prag1 Prkcb Prkch
Prpf40a Prr7 Prrt3 Psd Psd3 Psmd5 Ptcd1 Ptdss2 Ptpn5 Ptprf Ptprr Ptprs Rab3ip Rab6b Rabep2 Ralgps2 Rap1gap Rapgef2 Rasal2 Rasd2 Rasgrp2 Rbbp5 Rbfox3 Rcc2 Rcn1
Rem2 Ret Rgs12 Rgs14 Rgs20 Rgs7 Rgs7bp Rgs8 Rgs9 Rhobtb2 Rimbp2 Rims1 Rin1 Rnf34 Robo2 Rph3a Rps6ka3 Rps6ka4 Rps6ka5 Rpusd1 Rragd Rsrc1 Rtn4rl2 Ryr3 Sbno1
Scn4b Sec14l1 Sec14l3 Selenom Sema4a Sema7a Senp3 Sez6 Sfxn3 Sh2d5 Sh3bgrl3 Sh3bp1 Sh3glb2 Sh3rf1 Sh3rf2 Shank3 Shisa7 Shisa9 Sik2 Sik3 Sipa1l3 Slc30a3 Slc8a2 Slc8a3 Slc9a1
Slmap Smad4 Smap2 Smarca2 Smpd3 Snap25 Snx19 Sorbs1 Sorbs2 Sorcs3 Sowaha Spata2l Sptb Sptbn2 Srf Srgap1 Srr Ssbp4 Stac2 Stk26 Stk32a Stk32c Strip2 Strn Suco
Susd2 Susd5 Svil Syngap1 Synpo Tab3 Taok1 Taok2 Tbc1d4 Tbc1d8 Tdrp Tenm4 Tesc Th Thbs4 Them6 Thg1l Thsd7a Tiam2 Timcc Tlnrd1 Tmem121b Tmem132a Tmem132b Tmod1
Tnfaip3 Tnik Tns2 Tpd52l2 Tpm1 Trafd1 Trank1 Trerf1 Trim46 Ttc9 Ttpal Twf2 Tyro3 Ube2g1 Ubtd2 Ubtf Ubxn2b Ubxn6 Ulk3 Usp15 Vcam1 Wars2 Wbp4 Wdr17 Wdr37
Wfs1 Wipf3 Yod1 Yrdc Zbtb7a Zfp957 Zfyve28

Set: Striatum Protein Module pM2 (Blue) PMID26900923
Study: PMID:26900923
